# CPC006 HT29 6H-piplartine-10.0

Organism: Homo sapiens
Source: Enrichr library LINCS L1000 Chem Pert
Set type: genes differentially expressed after treatment with a drug or compound
Resource: https://clue.io/

Up-regulated or higher (101):
LAP3, HSPH1, POLD4, BFSP2, CDHR1, CBL, CCND2, ABCA1, CRKL, APOE, ANK1, PMM2, VIPAS39, CEP68, VAMP2, FLOT1, EPOR, DICER1, IGHM, C2orf42, WASHC4, HOMER2, EI24, GPX2, ELF5,
ODR4, ZNF586, HNF4G, BRD3OS, KXD1, VWA7, AICDA, FOXC2, SH3BP5, C6orf62, RAD50, ANKRD12, INKA2, CCL17, SPACA9, P4HA2, STX1A, APPBP2, FAM149B1, PAX8, PHGDH, OR10H2, KIF5C, NREP, PTK2B,
EP300, CLEC16A, C3AR1, CALM3, CNTN1, EDEM3, CD81, AKAP8L, TWF2, CDH3, CAPZA2, WASHC3, AASS, ADH5, UBE2C, DNAI2, HSPG2, APBA1, DAP, ALDOB, AP2S1, AQP1, LOXL1, DMWD, MPIG6B,
ERG, SYNGR3, TRIM3, MELK, ANKRD36BP2, AMZ2, ERLIN1, MAT2A, CCL25, ENSA, HSP90B1, CCDC144A, MIA2, RFC2, DTL, CLU, RITA1, ASRGL1, BBX, PCDH7, SLC14A2, CDC45, AKAP9, MNAT1, CLN3,
PKP3

Down-regulated or lower (60):
ACHE, ADGRG1, ADK, AK2, AKR1C1, ALDH9A1, ALDOA, AP1S1, ARF1, ARHGEF17, ATP6V1D, BEX4, CCDC33, CCDC40, CD163, CDK5RAP3, CETN2, CFLAR, CHIC2, CHL1, CHN2, CLEC1B, CLN5, COPB2, COPS7B,
CRYZ, CTTN, CYP4A11, DCP1A, DDX3X, DOCK9, DUSP3, ENPP4, GFPT1, GRIK3, GUF1, H4C4, HLA-DRA, KCNB1, KRT31, LDHC, LPGAT1, LRPAP1, MAPKAPK2, NOS3, NPRL2, NRAS, NUBP2, PCM1, PEX1,
PPP2R5D, PTPRO, RABEPK, RANBP9, RBM6, SMNDC1, SPAG7, TALDO1, TDRD3, TPI1
